Organism: Homo sapiens
Source: Harmonizome dataset LINCS L1000 CMAP Signatures of Differentially Expressed Genes for Small Molecules
Set type: small molecule perturbation
Association: gene-small molecule associations by differential expression of gene following small molecule perturbation
Measurement: gene expression by L1000 assay

Increased expression (93):
- 1060P11.3
- AARS1 (alanyl-tRNA synthetase 1)
- ALDH1A1 (aldehyde dehydrogenase 1 family member A1)
- APOBEC3B (apolipoprotein B mRNA editing enzyme catalytic subunit 3B)
- ASNS (asparagine synthetase (glutamine-hydrolyzing))
- ATF3 (activating transcription factor 3)
- ATF4 (activating transcription factor 4)
- ATF5 (activating transcription factor 5)
- AZU1 (azurocidin 1)
- BAG3 (BAG cochaperone 3)
- BASP1 (brain abundant membrane attached signal protein 1)
- CALR (calreticulin)
- CANX (calnexin)
- CHAC1 (ChaC glutathione specific gamma-glutamylcyclotransferase 1)
- CLIC4 (CLIC family member 4)
- CRELD2 (CRELD disulfide isomerase 2)
- CTH (cystathionine gamma-lyase)
- CXCL13 (C-X-C motif chemokine ligand 13)
- DCLK1 (doublecortin like kinase 1)
- DDIT3 (DNA damage inducible transcript 3)
- DDIT4 (DNA damage inducible transcript 4)
- DNAJB1 (DnaJ heat shock protein family (Hsp40) member B1)
- DNAJB9 (DnaJ heat shock protein family (Hsp40) member B9)
- DNAJC12 (DnaJ heat shock protein family (Hsp40) member C12)
- ELANE (elastase, neutrophil expressed)
- EPB41L3 (erythrocyte membrane protein band 4.1 like 3)
- EZR (ezrin)
- GAREM1 (GRB2 associated regulator of MAPK1 subtype 1)
- GOT1 (glutamic-oxaloacetic transaminase 1)
- GSTA1 (glutathione S-transferase alpha 1)
- HERPUD1 (homocysteine inducible ER protein with ubiquitin like domain 1)
- HLA-DQA1 (major histocompatibility complex, class II, DQ alpha 1)
- HSP90AB1 (heat shock protein 90 alpha family class B member 1)
- HSP90B1 (heat shock protein 90 beta family member 1)
- HSPA13 (heat shock protein family A (Hsp70) member 13)
- HSPA1A (heat shock protein family A (Hsp70) member 1A)
- HSPA5 (heat shock protein family A (Hsp70) member 5)
- HSPA6 (heat shock protein family A (Hsp70) member 6)
- HSPD1 (heat shock protein family D (Hsp60) member 1)
- HSPH1 (heat shock protein family H (Hsp110) member 1)
- HYOU1 (hypoxia up-regulated 1)
- IGHD (immunoglobulin heavy constant delta)
- IGL (immunoglobulin lambda locus)
- INHBE (inhibin subunit beta E)
- JCHAIN (joining chain of multimeric IgA and IgM)
- JUN (Jun proto-oncogene, AP-1 transcription factor subunit)
- KDELR3 (KDEL endoplasmic reticulum protein retention receptor 3)
- LCK (LCK proto-oncogene, Src family tyrosine kinase)
- LMAN1 (lectin, mannose binding 1)
- LUM (lumican)
- MAP7 (microtubule associated protein 7)
- MARCHF6 (membrane associated ring-CH-type finger 6)
- MBNL2 (muscleblind like splicing regulator 2)
- MXRA5 (matrix remodeling associated 5)
- MYOF (myoferlin)
- NIBAN1 (niban apoptosis regulator 1)
- NRIP1 (nuclear receptor interacting protein 1)
- NUCB2 (nucleobindin 2)
- NUPR1 (nuclear protein 1, transcriptional regulator)
- P4HA2 (prolyl 4-hydroxylase subunit alpha 2)
- PCK2 (phosphoenolpyruvate carboxykinase 2, mitochondrial)
- PDE4D (phosphodiesterase 4D)
- PDGFD (platelet derived growth factor D)
- PDIA3 (protein disulfide isomerase family A member 3)
- PMAIP1 (phorbol-12-myristate-13-acetate-induced protein 1)
- PON3 (paraoxonase 3)
- PPP1R15A (protein phosphatase 1 regulatory subunit 15A)
- PSAT1 (phosphoserine aminotransferase 1)
- PTGER4 (prostaglandin E receptor 4)
- RBKS (ribokinase)
- RCAN1 (regulator of calcineurin 1)
- RNASE1 (ribonuclease A family member 1, pancreatic)
- S100A8 (S100 calcium binding protein A8)
- S100P (S100 calcium binding protein P)
- SDF2L1 (stromal cell derived factor 2 like 1)
- SEL1L (SEL1L adaptor subunit of SYVN1 ubiquitin ligase)
- SEL1L3 (SEL1L family member 3)
- SHMT2 (serine hydroxymethyltransferase 2)
- SLC27A2 (solute carrier family 27 member 2)
- SLC5A3 (solute carrier family 5 member 3)
- SLC75A1 (solute carrier family 75 member 1)
- SLC7A11 (solute carrier family 7 member 11)
- SMPDL3A (sphingomyelin phosphodiesterase acid like 3A)
- SORBS2 (sorbin and SH3 domain containing 2)
- STC2 (stanniocalcin 2)
- SYT1 (synaptotagmin 1)
- TENT5A (terminal nucleotidyltransferase 5A)
- TLR4 (toll like receptor 4)
- TMEM14A (transmembrane protein 14A)
- TMEM176B (transmembrane protein 176B)
- UGDH (UDP-glucose 6-dehydrogenase)
- WARS1 (tryptophanyl-tRNA synthetase 1)
- XBP1 (X-box binding protein 1)

Decreased expression (42):
- PRKD3 (protein kinase D3)
- SERPINE2 (serpin family E member 2)
- GLS (glutaminase)
- ST6GAL1 (ST6 beta-galactoside alpha-2,6-sialyltransferase 1)
- IER3 (immediate early response 3)
- DHRS2 (dehydrogenase/reductase 2)
- TGFBR3 (transforming growth factor beta receptor 3)
- VGLL4 (vestigial like family member 4)
- TFAP2B (transcription factor AP-2 beta)
- METRN (meteorin, glial cell differentiation regulator)
- RUBCNL (rubicon like autophagy enhancer)
- ST3GAL6 (ST3 beta-galactoside alpha-2,3-sialyltransferase 6)
- BPHL (biphenyl hydrolase like)
- FAR2 (fatty acyl-CoA reductase 2)
- F2R (coagulation factor II thrombin receptor)
- RAMP1 (receptor activity modifying protein 1)
- EDNRA (endothelin receptor type A)
- ACTG2 (actin gamma 2, smooth muscle)
- IQGAP2 (IQ motif containing GTPase activating protein 2)
- KANK2 (KN motif and ankyrin repeat domains 2)
- SNN (stannin)
- F2RL1 (F2R like trypsin receptor 1)
- ABCG2 (ATP binding cassette subfamily G member 2 (JR blood group))
- DUSP6 (dual specificity phosphatase 6)
- CD9 (CD9 molecule)
- GATA2 (GATA binding protein 2)
- CD44 (CD44 molecule (IN blood group))
- CST1 (cystatin SN)
- COCH (cochlin)
- THBD (thrombomodulin)
- MYH11 (myosin heavy chain 11)
- SYNM (synemin)
- TPM4 (tropomyosin 4)
- GSTM3 (glutathione S-transferase mu 3)
- PPP2R3C (protein phosphatase 2 regulatory subunit B''gamma)
- QPCT (glutaminyl-peptide cyclotransferase)
- NFKBIA (NFKB inhibitor alpha)
- EIF5A (eukaryotic translation initiation factor 5A)
- MN1 (MN1 proto-oncogene, transcriptional regulator)
- ZCCHC24 (zinc finger CCHC-type containing 24)
- TIPARP (TCDD inducible poly(ADP-ribose) polymerase)
- CXCL8 (C-X-C motif chemokine ligand 8)

Set: BRD-A19500257_geldanamycin_A673_6.0_h_10.0_um
